Organism: Homo sapiens
Source: Enrichr library LINCS L1000 Chem Pert
Set type: genes differentially expressed after treatment with a drug or compound
Resource: https://clue.io/

Up-regulated or higher (15):
ASMT, ASRGL1, CASP10, DKFZP434A062, EI24, EPS15, FGA, FRZB, HNRNPA3, HUNK, JUN, MRM2, PMAIP1, THAP11, TRIM13

Down-regulated or lower (59):
- ACTR5 (actin related protein 5)
- ADGRB3 (adhesion G protein-coupled receptor B3)
- ADGRE3 (adhesion G protein-coupled receptor E3)
- ADM (adrenomedullin)
- AKT1 (AKT serine/threonine kinase 1)
- ALOX12 (arachidonate 12-lipoxygenase, 12S type)
- ALOX12B (arachidonate 12-lipoxygenase, 12R type)
- AMD1 (adenosylmethionine decarboxylase 1)
- AMH (anti-Mullerian hormone)
- ARL1 (ARF like GTPase 1)
- ASNS (asparagine synthetase (glutamine-hydrolyzing))
- ATP6V1D (ATPase H+ transporting V1 subunit D)
- ATP8B4 (ATPase phospholipid transporting 8B4 (putative))
- AURKA (aurora kinase A)
- BCL6 (BCL6 transcription repressor)
- CAD (carbamoyl-phosphate synthetase 2, aspartate transcarbamylase, and dihydroorotase)
- CCDC81 (coiled-coil domain containing 81)
- CD24 (CD24 molecule)
- CDC16 (cell division cycle 16)
- CDKN2D (cyclin dependent kinase inhibitor 2D)
- CHD9 (chromodomain helicase DNA binding protein 9)
- CIAO3 (cytosolic iron-sulfur assembly component 3)
- CMPK1 (cytidine/uridine monophosphate kinase 1)
- CNIH1 (cornichon family member 1)
- CNOT4 (CCR4-NOT transcription complex subunit 4)
- COX5B (cytochrome c oxidase subunit 5B)
- CPNE3 (copine 3)
- CPNE6 (copine 6)
- DCAKD (dephospho-CoA kinase domain containing)
- DDOST (dolichyl-diphosphooligosaccharide--protein glycosyltransferase non-catalytic subunit)
- DDX28 (DEAD-box helicase 28)
- DLEC1 (DLEC1 cilia and flagella associated protein)
- DNAJC1 (DnaJ heat shock protein family (Hsp40) member C1)
- DRAM1 (DNA damage regulated autophagy modulator 1)
- EED (embryonic ectoderm development)
- FGF18 (fibroblast growth factor 18)
- FOLH1 (folate hydrolase 1)
- FXYD3 (FXYD domain containing ion transport regulator 3)
- FYN (FYN proto-oncogene, Src family tyrosine kinase)
- GABRG2 (gamma-aminobutyric acid type A receptor subunit gamma2)
- GPX7 (glutathione peroxidase 7)
- GUCY1A2 (guanylate cyclase 1 soluble subunit alpha 2)
- H2AC4 (H2A clustered histone 4)
- H2AC6 (H2A clustered histone 6)
- HROB (homologous recombination factor with OB-fold)
- IARS2 (isoleucyl-tRNA synthetase 2, mitochondrial)
- MBTPS1 (membrane bound transcription factor peptidase, site 1)
- NPR2 (natriuretic peptide receptor 2)
- NRCAM (neuronal cell adhesion molecule)
- PLEKHH3 (pleckstrin homology, MyTH4 and FERM domain containing H3)
- PLXND1 (plexin D1)
- PUF60 (poly(U) binding splicing factor 60)
- RNMT (RNA guanine-7 methyltransferase)
- RPN1 (ribophorin I)
- SACK1E (scaffolding CK1 anchoring protein E)
- STAT5B (signal transducer and activator of transcription 5B)
- STMN1 (stathmin 1)
- TGFBR2 (transforming growth factor beta receptor 2)
- TRAM2 (translocation associated membrane protein 2)

Set: CPC006 HCC515 24H-BRD-K26664453-10.0
